# ITGA8

Organism: Homo sapiens
Source: Harmonizome dataset LINCS L1000 CMAP CRISPR Knockout Consensus Signatures
Set type: gene perturbation
Association: gene-gene associations by differential expression of gene A following perturbation of gene B
Measurement: gene expression by L1000 assay

integrin, alpha 8. Integrins are heterodimeric transmembrane receptor proteins that mediate numerous cellular processes including cell adhesion, cytoskeletal rearrangement, and activation of cell signaling pathways. Integrins are composed of alpha and beta subunits. This gene encodes the alpha 8 subunit of the heterodimeric integrin alpha8beta1 protein. The encoded protein is a single-pass type 1 membrane protein that contains multiple FG-GAP repeats. This repeat is predicted to fold into a beta propeller structure. This gene regulates the recruitment of mesenchymal cells into epithelial structures, mediates cell-cell interactions, and regulates neurite outgrowth of sensory and motor neurons. The integrin alpha8beta1 protein thus plays an important role in wound-healing and organogenesis. Mutations in this gene have been associated with renal hypodysplasia/aplasia-1 (RHDA1) and with several animal models of chronic kidney disease. Alternate splicing results in multiple transcript variants encoding distinct isoforms. [provided by RefSeq, Apr 2014] (NCBI Entrez Gene Database, 8516)

Increased expression (249):
SSBP2, PAK1, RNF167, DNAJA3, S100A9, S100A8, TNFSF10, RRAGA, NIBAN1, CX3CR1, PDZK1IP1, SFRP1, PLIN2, GBP1, LTF, SLPI, PRKAR2B, MAGEA3, G6PD, TNFAIP2, CP, IQGAP2, LAPTM4B, FLNA, PLBD1,
KYNU, CST3, S100A7, FCGR2A, WT1, TMEM45A, TRIB2, FGL2, PLXNC1, HERC5, CSRP3, EPHX1, ATP1A1, IFITM1, GATM, CASP10, CEACAM6, BST2, AKR1B10, FCN1, ACADVL, MS4A4A, H1-0, BLVRB, LSP1,
ACTN4, CTSD, SULT1A1, SCGB2A1, CRISP3, C5AR1, CFI, TNNT1, APOBEC3G, SERPINE2, ACTN1, NID1, C1R, EMP3, IGFBP2, VCL, ITGAM, CLEC7A, CITED2, GPR65, MMP7, IFI44, SIDT2, CD300A, SLC7A7,
NUCB1, GIMAP6, STXBP2, FOLR1, COL6A2, ENPEP, TGFB1, AZGP1, NCF2, HBD, SCGB1D2, TLN1, BEX4, PBX1, CDC20, PLK2, CFB, GANAB, METRN, KAZN, GUSBP3, PKM, SAMSN1, IARS2, RSAD2,
MAP3K8, RIPOR2, LY6E, CXCL10, ALDH3B2, TLR1, MINK1, BCHE, CLGN, BTN3A1, FGR, TNFSF4, TPBG, GRIA2, AK4, LPAR6, GAS1, FBXO9, IFI44L, PLXNB2, PRAME, NFE2, ARRB2, XAF1, MAFB,
SERPINA1, NCKAP1L, LYPD3, COL6A1, GBP2, MGRN1, PITX1, CKAP4, SCGB2A2, IRAK3, AMIGO2, CEBPB, MDK, BTN3A3, NOVA1, CDC42EP3, CDH3, KDM5D, SOBP, LAMC1, CNR1, GCH1, MNDA, PSAP, DPYD,
LMO2, DAPK1, ALG8, ZYX, PDGFC, LYPD1, TLE4, PDGFD, MS4A6A, DGKZ, IL32, TGFBI, PLAGL1, FCGR3B, SERPINH1, IFITM3, CYBB, PADI2, IFI16, TLR7, KANK2, CRABP2, CPVL, TLR2, PDE4A,
SOCS1, CADPS2, COL9A2, S100A12, ADORA2B, PNMA2, CTDNEP1, PTP4A3, CD86, CSAD, PEA15, SPTSSA, ITGA4, STK26, IDO1, COL18A1, CTSH, PIK3CD, TNFRSF1A, AMPD2, BCL6, GPM6B, COL4A5, OBSL1, IL1RN,
CD14, KDELR1, RXRA, ZNF91, TMED9, DMXL2, RUSF1, TFPI, EEF1A2, GJA1, RIN2, PDLIM2, FPR1, PELI2, RPS4Y1, MYO1F, MGAM, ANKRD27, SOD2, PSTPIP2, CLCA2, TYMS, GPC4, LY75, SMG7,
GALNT6, KDM6B, DENND2B, VLDLR, RNF144A, GPRC5B, RRAGD, TYMP, GUCY1A1, BTN3A2, CD70, TGFB1I1, ITGA3, PFAS, PACSIN2, RNASE1, TAP2, CD40, C1RL, SLC7A5, APOBEC3A, PMP22, GPSM3, IFITM2

Decreased expression (250):
LSM5, SNAP25, TGFBR2, ADIRF, CDCA4, RGCC, MAP7, WIF1, AKAP8, PDCD4, HOXC6, GSN, CEMIP, GLA, NNMT, ENPP2, BCAS1, KRT20, SFTPA2, TXN, NFATC3, EPCAM, TFF3, GPX2, ATP6V1D,
LRRN3, LTBP2, CDH1, LGALS4, TTC39A, CD9, GAPDH, TM9SF3, FRS2, CXCL13, GLUD2, SMC1A, SPINK1, CKS2, PPARG, S100A10, AKR1C2, SFTPB, NEBL, SNRPG, TGM2, DKK1, ESRP2, PPP3CA, SCGB1A1,
RAB40B, SCARB2, OCA2, BEX1, SPOCK1, MZT2A, WFDC1, CHGB, RPS17, KLF6, LTB, TBL1XR1, RAMP3, EXOC5, WASHC4, CIAO3, MAB21L2, RAB23, ELN, STMN2, MYO1B, CES1, TXNDC9, PKIA, ADK,
CHRNA3, NCAPD3, AVPI1, MAOA, TRAPPC2L, CEACAM7, TSPAN1, FERMT1, INHBA, STIMATE, STEAP1, ADAMTS2, AGO2, SMS, EPN2, MBD1, CD3D, MMP12, LAMP5, ZBTB18, CYP3A5, SGPP1, RGS10, RPS6KA2, OGA,
KCTD20, SLC31A2, LRP4, ITGA2, SPRR3, TMEM243, FUCA1, EMP2, SASH1, PDE4D, UBE2E3, CAPZA2, PRRG1, NUP85, MTUS1, FGF1, ATP9A, MUC4, SWAP70, MT1M, TRIM8, TACC2, MUC2, SPIB, MT1E,
BPIFA1, NTM, CCNB2, EIF5, EPAS1, IL6ST, MT1F, ALDOC, MAPKAPK3, LPXN, SSB, RPL36, CCN2, GNAI1, TGIF1, TRAM1, TG, RPA3, GLUD1, RBMS3, ACAA2, ETNPPL, GSTO1, CCL21, PFDN4,
ZC2HC1A, SPINK4, SDC2, GNA13, RPS27L, FAIM, ZFP36L2, CA4, SEPTIN10, SNX13, MTARC1, STK39, SFTPC, PBK, UGT2B15, NCAN, GRB14, PHYH, DCLRE1C, PSD3, STX7, FGL1, CD1B, RAB25, TGFBR1,
UBE2B, MOB4, FYN, GLOD4, FUT1, NFASC, HEBP2, ARHGEF10, WASHC3, SIGLEC15, HP1BP3, CH25H, SLC16A6, RPS25, LILRA4, ELF3, IRS1, CCNB1, HOXC10, AGPAT5, SRGN, GPX4, EML4, SEPTIN8, COXFA4,
FBN2, JADE3, MXRA8, FZD5, BMP6, SATB2, FCRL2, SHTN1, UBB, ESRP1, FA2H, WDR48, NSG2, TAF9B, AREG, CLDND1, ESD, LMAN1, NUTF2, MFAP2, NAE1, DDX39A, CKAP2, EIF2S3, PENK,
CLCA4, IL1R2, OLA1, ZDHHC6, ZNF536, DDX21, P2RX5, GINS2, TSPAN6, FKBP3, PSAT1, ACTL6B, GLRX3, CXCL14, TJP2, CAPG, MAP3K2, CALCRL, A2M, OLFM1, CCL14, APOLD1, DKFZP586I1420, LYZ, DDAH1

Link: https://ncbi.nlm.nih.gov/gene/8516
